Gene set: A549 DAPHNETIN 10UM 24H
Species: Homo sapiens
Database: Enrichr library Sciplex Drug Perturbation Signatures 2025
Set type: genes differentially expressed after treatment with a drug or compound
Resource: https://jaspar.elixir.no/

Up-regulated or higher (498):
PUS7L RNF43 TASOR2 DNA2 TLN1 CCDC47 RPL15 PABPC1 RPL30 LRP10 GALNT2 MTCL1 TRUB2 CHMP6 CCDC88A GPAT3 UST CRTAP PHF20 CYP20A1 LAPTM4B YLPM1 FLNB SH3D19 NEDD1
ZNF518A LCLAT1 ITGA1 PKM FANCA CTCF PRKDC SMARCA4 RIC8B SRFBP1 TCF7L2 PDIA4 ARHGEF12 BUB1 PRKAR2A CAVIN1 NTRK3 RHOC PPP6R3 PCNX4 ZFP36L1 ZER1 TRAPPC1 ZNF346 CUL3
BFAR MDM4 ATG10 RGS12 LARGE1 ACIN1 TUBA1B CIZ1 ID1 AKR1C3 CTDSPL2 SOX9 SAMHD1 NOTCH2 KTN1 CPT1A DSG2 CHD1 PHB2 TMCC1 CPLANE1 WWP1 SCD SLC38A1 UGGT2
USP1 DNAJC13 PROCR UBE3C PSMB6 UGGT1 TXNDC12 PPP3CA CADM1 GTF3C5 PPDPF ANAPC5 OLA1 MAP4K5 MZF1 ANKRD52 CMBL IKBIP UBE2E1 STAM2 VPS13B TRAM1 RPLP2 NMT1 MUSK
AGR2 KCTD15 STK32B SNRPA WDR70 BTBD9 RPL31 SFXN4 TCERG1 ROCK2 AIFM1 SLC25A13 LDHA CD44 RPL37 YWHAH MZT2A NUCB1 UQCRB KYNU NCLN CLSTN1 LAMP1 UBTF MTHFD1
RNF103-CHMP3 SPTBN1 NHERF1 ZNF532 RPL23 PRRC2C HSPA5 HEATR6 LIMCH1 RPL38 KMT2D SERF2 PUM3 RTTN ATRAID SLC23A1 KRT81 GMDS EP400 PRELID1 RHOBTB1 OSBPL1A ARPC3 KRT8 PPIA
CPLX2 NME1 BID IRAK1 ZKSCAN1 FTH1 USP6NL GNAI1 TAGLN2 PIBF1 ARPC2 SF1 NPC1 ILF3 RPS6 SNX5 BLTP2 SUGP2 RNF38 EIF4G1 DST PRDX1 RPL23A ASXL2 GSTP1
CORO1C EIF5 MAGED1 GDI2 CCT7 CLIC4 ABCF2 H1-10 PRRC2B CALM1 ECE1 ETF1 GTSE1 CSNK2A2 EIF5AL1 RAB3GAP1 PPP6R1 DEGS1 CAMKMT PCYOX1 TBL1XR1 CDC42SE2 CLEC16A MYADM LTBP1
IRF2BP2 ADD3 AVEN ADH5 SPIDR MGST1 SPINT2 MRPL41 GTF3C1 MYH9 GCLC PTMA TBC1D23 RFWD3 KIF16B KRT18 TMEM101 COPS2 U2AF2 PCNX2 SLC35F5 CLPTM1 TPR CUTA DCBLD2
CENPF MYO1E TMEM97 MTCL2 CHRNA5 DHX33 SLC38A6 NEMF TIMM17A SRPK1 RNASEK RPS18 VPS35L XPO1 CBX1 RPS4X RPN2 PBX1 GALNT10 SLC30A9 DKK1 STX12 RBM15 FKBP10 HACD3
CNOT2 GALNT15 LNX1 HNRNPAB CTSA POLK NDUFA10 MACROH2A1 SLC12A2 NCAPG CDK6 UBL4A IL6ST CALR SENP6 TASP1 CA12 HNRNPUL1 ATP2B1 PSMD5 SH3RF2 TMSB10 FAT1 USP34 DHX37
TP53 BCCIP VSIG10 ZNF704 BRI3BP CENPB CLDN2 CCDC137 UGDH APRT ASAP1 TP63 ELOVL6 SYNGR2 NCKAP1 PMEPA1 CHD3 TRIM28 ATP1B1 KIDINS220 PLCE1 CD151 SETD2 PRPSAP2 ACTG1
SERINC1 PDE4B FTL RPS2 EFTUD2 SRSF2 RPS9 ANKRD11 TTC17 MSH2 SFT2D2 PGM2L1 PON2 LASP1 ZMYM2 RPSA MKI67 CSDE1 PLS3 MDH1 ATAD1 SDC1 ELMO1 TMEM41A DHX9
XYLB EHD2 MARK3 PFN1 VAPB PHF6 GNAS KDELR1 ARSD BTRC HNF1A EFNA5 EPB41L2 ZFHX3 USO1 PNPT1 NOTCH3 HCFC1 PRIM2 NPM1 DNPEP ACACA INO80D ADI1 KPNB1
CCT3 GPC1 LIN52 NAE1 INPP4B NSD3 MGME1 H2AZ2 ACLY BSG PDIA6 CTSD S100A10 MLEC SH3PXD2A TMEM164 LPP EIF2S1 FBL TET3 NASP CCND1 NHLRC2 RPLP1 NOP56
PLSCR1 KAT6A AFG2A HNRNPU MPG SMOX BTN3A3 CCNJL CLIP1 TCF3 MAP3K2 ADGRG6 LRBA UBE2I RPL3 KCTD13 ENO1 EIF4B APLP1 VCAN TRIM9 LANCL1 ELK4 EEPD1 ITGB1
ERC2 PDXK NUCKS1 PARP1 RFX3 GAPDH PRR12 CDKAL1 ARPC1B MYH14 HMGB1 ST6GAL2 MACROH2A2 ANXA1 PCBD2 EEF2 UBR3 PLEC CAPNS1 SHMT1 DYM PTPN2 TPM3 PCM1 COX6A1
LPCAT3 ABL1 RNF213 PPP2R2A BDNF BCL9L RPL12 TPM2 RTN4 DDX6 DSCAM BBX SLC25A1 PROC POM121 KIF5B PRDX5 LNPEP PLOD1 DNAJC22 P4HB NSD2 CBX5 EPC1 AKR1B10
RPL7L1 RAB35 SEC62 SET DENND1A NRCAM MPRIP HSPH1 NRIP1 YME1L1 YBX3 POTEF SLC2A3 HSP90AA1 SYNE2 KIF1B SLC25A2 GAN NR6A1 PLOD3 UBR4 KIF20B DDX50 GRAMD1A RAB10
PACSIN2 NQO1 PRPF40A CMC2 SLC7A11 CHCHD3 ACTN4 HSP90B1 RDH11 PIP4K2B STK4 PANK2 TKT ALDH3A1 DDI2 CEP350 NAMPT ATAD5 DBI OCIAD1 CNOT10 ADNP EIF2AK4

Down-regulated or lower (500):
AAGAB, AATF, ABCC1, ABCC2, ABCC3, ABCC4, ABTB2, ABTB3, ACBD5, ACBD6, ACSL3, ADAM10, AFF4, AFTPH, AGFG1, AHNAK, AKAP10, AKAP12, AKAP13, AKT3, ANK3, ANKFY1, ANKRD17, ANKRD26, ANKRD44,
ANXA2, ANXA4, AOPEP, AP2A2, AP2B1, APBB2, APP, ARFGEF1, ARHGAP12, ARHGAP24, ARHGAP26, ARHGAP5, ARHGEF28, ARID4B, ARIH1, ARL15, ARRB1, ASCC3, ASH1L, ATP13A1, ATP6V0A1, ATXN1, AUTS2, B4GALT5, BCAP31,
BCAS3, BCL2L13, BICD1, BICRAL, BIRC6, BLM, BLVRB, BMPR1B, BRAF, BTBD1, C2CD3, CACNA1D, CACNA2D1, CALD1, CAPN7, CAPRIN2, CAPZA1, CASK, CCDC12, CCND3, CCNY, CCSER2, CDK13, CELF1, CFLAR,
CHD6, CHD9, CHMP4B, CHORDC1, CLASRP, CLCN3, CLINT1, CLN8, CLU, CNKSR3, CNTN1, CNTNAP3B, COG7, COL4A4, COMMD1, COMMD10, CP, CRTC3, CSGALNACT1, CST1, CTNNA1, CTNND1, CUX1, CYP24A1, CYP4F3,
DAPK1, DCAF6, DDX46, DENND11, DENND5A, DGLUCY, DHX34, DHX57, DIP2B, DIS3L2, DMTF1, DNAJC2, DNM1, DNMT3A, DOCK4, DOCK5, DPY19L3, DPY30, DSCAML1, DTNB, DYNC1LI1, DYRK1A, EEF2K, EFR3A, EGFR,
EHBP1, EIF2S3, EIF3A, EIF3H, EIF3K, EIF4G3, EIF6, ELF3, EPB41L1, EPS8, ERRFI1, ESYT2, ETV6, EVA1C, EXOC2, EXOC4, EXOC6, FAM107B, FAM219A, FAM222B, FASTKD2, FBXL20, FBXO11, FBXW7, FCGBP,
FER, FGA, FGD6, FLRT3, FMNL2, FN1, FNDC3A, FNDC3B, FOCAD, FOXK2, FOXN2, FOXP1, FUT8, GALK2, GATAD2B, GBE1, GFPT1, GIPC1, GLG1, GNPDA1, GOLPH3, GPATCH1, GPATCH2, GPATCH8, GPCPD1,
GPRC5A, GRAMD1B, GRHPR, GSE1, GSPT1, GSR, GTF2H3, GTF2I, GTF2IRD1, GTF3C2, HDLBP, HEATR5B, HECW1, HERC4, HIBADH, HIP1, HJURP, HM13, HMGCS1, HSD17B14, HSPA9, IER3, IFT140, IGF2BP1, IGF2BP2,
IGF2BP3, IL13RA1, ILKAP, ILRUN, IMMP1L, IMPA2, INAVA, INO80, IQCJ-SCHIP1, ITCH, ITGB5, ITSN2, JMJD1C, KANSL1, KCNT2, KDELR2, KDM3B, KDM6A, KIAA0319, KIF13A, KLF3, KMT2C, KRIT1, LARP4B, LATS1,
LCOR, LDLR, LHFPL2, LLGL2, LMBR1, LMNA, LMTK2, LPGAT1, LRCH3, LRMDA, LSM14A, LUC7L, MACF1, MACROD2, MAGI3, MAP2K2, MAP2K5, MAP3K20, MAP3K5, MAP4K3, MAP4K4, MBTD1, MDM2, MECP2, MED13L,
MEGF9, MGAT5, MIB1, MKLN1, MPHOSPH9, MTCH2, MTDH, MTFR1, MTHFD1L, MUC5B, MYO18A, MYO1D, NAPEPLD, NCEH1, NCOA3, NCOR1, NCOR2, NDUFAF6, NEDD9, NFAT5, NFATC2IP, NHP2, NONO, NOVA1, NPAS2,
NR1D2, NR3C1, NR4A1, NRG1, NRP1, NSD1, NSMCE2, NSRP1, NTN4, NUBPL, NUDT5, NUP107, NUP153, NUP214, OPHN1, OSBPL10, PAAF1, PACS1, PAFAH1B1, PAN3, PAPPA, PAQR5, PARD3, PATJ, PCCA,
PCDHB16, PDE10A, PDE4D, PDE7A, PDE8A, PDIA3, PDXDC1, PER2, PHF3, PIGL, PIGU, PIKFYVE, PIP5K1A, PIR, PLA2G4A, PLCB4, PLD3, PLEKHA5, PLEKHA6, PPARG, PPHLN1, PPP1R21, PPP3CC, PPP4R3A, PRKACB,
PRKCA, PRPF8, PSMD1, PSMD8, PSME4, PTBP3, PTGES3, PTGR1, PTPRJ, PTPRK, PUM2, RAB11FIP3, RAB1A, RAB21, RAB2A, RAB3GAP2, RAB6A, RAB7A, RABGAP1L, RACK1, RAD23B, RALA, RAPGEF1, RAPGEF2, RARS1,
RBM39, RBM47, RBPMS, RCOR1, RERE, RHOQ, RHPN2, RICTOR, RIOK3, RNF115, RNF145, RNF19A, RORA, RPH3AL, RPL13A, RPL27, RPL29, RPS16, RPS5, RUSC2, S100A6, SBF2, SCAF11, SCFD1, SCMH1,
SCN8A, SDCCAG8, SEC23A, SESTD1, SETD5, SGMS1, SHANK2, SHISA5, SIK3, SIPA1L3, SKIL, SLC22A3, SLC35F3, SLIT3, SMAD3, SMARCC1, SMIM14, SNTB2, SNX1, SNX6, SNX9, SOAT1, SPAST, SPATS2, SPG11,
SPNS1, SQSTM1, SRPK2, SSH1, SSH2, ST3GAL4, STK24, STK38, STX8, SUPT16H, SUPT3H, SYNRG, SYT1, TACC2, TAF15, TANK, TAOK1, TAX1BP1, TBC1D17, TBC1D4, TBC1D5, TBC1D8, TBCA, TBCE, TCF12,
TENT2, TFCP2, TFDP2, TFG, TGFB2, THSD4, THSD7A, TMEM120B, TMEM245, TMEM41B, TMOD3, TMTC2, TNFAIP8, TNFRSF1A, TNKS2, TNRC6B, TPM4, TRIM44, TRIO, TRPM7, TSPAN3, TTC19, TTC28, TTLL10, TUBB6,
TXN2, TXNRD1, UBAP2, UBASH3B, UBE2E2, UBE2E3, UBE2K, UBE2N, UBE2R2, UBR2, UNK, URI1, USP3, USP32, USP36, USP42, USP8, UTRN, VMP1, VPS13C, VPS29, VRK2, WDR20, WDR33, WDR35,
WDR59, WDR72, WSB1, WTAP, WWOX, WWTR1, XPO4, XRN2, YWHAE, YWHAQ, YWHAZ, ZBTB20, ZBTB4, ZC3H14, ZC3HAV1, ZCCHC10, ZFAND3, ZFAND5, ZNF148, ZNF592, ZNF638, ZNF652, ZRANB3, ZSCAN5A, ZZZ3
